# MAPKAPK3 knockdown 96h HA1E

Organism: Homo sapiens
Source: Enrichr library L1000 Kinase and GPCR Perturbations
Set type: genes differentially expressed after knockdown, knockout, mutation or overexpression of the named gene
Resource: https://clue.io/

Up-regulated or higher (300):
ACAD10, ADGRB1, ADGRE1, AGGF1, AHCYL2, AKAP3, AMN, AMOT, ANKMY1, ANKRD12, ANKS1B, AP1G2, AP3S2, AQR, ARL15, ARPIN, ATXN7L1, B4GALT7, BCL2, BORCS8, BRAP, BTK, C22orf31, CA8, CADM4,
CASS4, CC2D1A, CCDC134, CCIN, CCL1, CCL24, CCT8L2, CD22, CD40LG, CDK5R1, CDKL5, CEP152, CEP164, CEP290, CFAP43, CFAP74, CFTR, CHRNA6, CIITA, CLCN2, CLEC16A, CLK3, CNOT3, CNOT4, COLQ,
CRIP1, CRYBA4, CSNK1G1, CSTA, CT62, CUL9, CXCL2, CXCR5, DAB1, DCAF13, DEF6, DHX34, DLGAP1, DLX6, DMRT1, DNAAF1, DNAH3, DNAJC4, DNMT1, DOC2A, DTNB, DUSP21, EDN2, EFNB1, EP400,
ERAP2, ERC1, ESRRA, ETV1, EZH1, FAM182A, FAM182B, FBXO22, FCHSD2, FFAR3, FLJ11710, FMO6P, FOXL1, FOXP3, FRS3, GABARAPL3, GALR1, GALR2, GAS8-AS1, GCN1, GJC2, GLP1R, GNAT1, GNL3L, GP5,
GPR162, GPR68, GPRIN2, GRIA3, GRIK5, GRM1, GRM8, GRTP1, HAB1, HFE, HGC6.3, HNF1A, HNF4A, HS3ST3B1, HSD3B1, HUS1, IDE, IGH, IGHA1, IGHG1, IGSF9B, IKBKE, IMPG2, IVD, KANK1,
KCNA10, KCNJ9, KIF25, KLHL12, KLHL20, KLHL36, KMT2D, L3MBTL1, LCOR, LFNG, LINC02249, LINC03124, LOC220077, LOC399904, LOC646934, LOC647070, MAGEB3, MAML3, MAP3K4, MAP4K2, MAPK13, MAPK8IP3, MAPKAPK5-AS1, MARK2, MAST1,
MECP2, MED12, MGAT3, MGAT5, MLH3, MLLT1, MOGAT2, MORC2, MPIG6B, MSI1, MTMR10, MTNR1B, MYBBP1A, NAA40, NCLN, NEURL1, NEUROG1, NF1, NFRKB, NGB, NGDN, NPAT, NRIP2, NTN3, OCM2,
ONECUT1, OR3A2, OR7A17, OR7C1, OR7E19P, PATZ1, PCDHA10, PDE3A, PDE6B, PFN1, PHF3, PIDD1, PIK3C3, PIK3R4, PIWIL2, PLCB3, PLEKHH3, POLRMT, POU6F1, PPARD, PPIP5K1, PRKACA, PRKAR1B, PRO2012, PRPF31,
PRRG2, PRY, PTPRJ, PXDN, RAB11FIP1, RAD51D, RAI1, RBMXL2, RFX1, RGP1, RHO, RLBP1, RNF31, ROM1, RPA4, RPL23A, RRP8, RTF1, SAA3P, SAFB, SAMD14, SCAND2P, SCAPER, SEMA4F, SEMA7A,
SETD4, SIGLEC8, SLC11A1, SLC24A1, SLC45A2, SLC49A3, SLC4A5, SLC5A4, SNX1, SOCS7, SPATA31C2, SPTBN5, SSTR5, ST6GALNAC2, SUPT7L, SZT2, TAAR2, TAF7L, TAOK2, TAS2R13, TBC1D17, TBC1D2B, TBXA2R, TCL1A, TCL6,
TCOF1, THRA, THTPA, TLL2, TNFRSF25, TNFRSF4, TNKS, TNPO2, TONSL, TRAPPC14, TRAPPC6A, TRAV8-3, TRIM3, TRMO, TSC2, TSR3, TUBGCP2, UNC93A, URB1, VCPIP1, VIM, VN1R1, VPS39, VPS53, WDR91,
WIF1, XIAP, XYLB, ZBP1, ZCCHC14, ZIC4, ZNF175, ZNF223, ZNF224, ZNF227, ZNF3, ZNF318, ZNF324, ZNF419, ZNF444, ZNF446, ZNF510, ZNF550, ZNF586, ZNF614, ZNF671, ZNF75D, ZNF8, ZNF835, ZNF839

Down-regulated or lower (300):
TRIOBP, AMBN, H2AX, IL17A, CACNA1S, ZNF613, NXT1, ACKR2, CCN1, SKA1, CNTLN, CUL2, GTF2A2, MAP7D3, GSTT4, SGPL1, LOC100130741, IFNG, TRGV5, TBX6, ZNF668, SLC22A14, ENTREP3, KAT8, EMC1,
SNRPB2, ESRRB, DCTN6, ZMAT5, ISCA1, PKMYT1, LAP3, ZFX, HERC4, IL22, BRCA2, STK38, RNGTT, FUT7, SAMD4A, TIAL1, PACC1, RAB35, OPN1SW, MBD3, EIF4E2, MBNL1, TADA3, ATP6V1D, SLC17A3,
SHMT1, KCNMB2, ACAT2, SC5D, EFNA5, RBL1, PRSS53, PCNP, UTS2, DNAJA4, SNTB2, EIF4EBP2, RPL39, AGFG1, PSMB5, LLGL2, VWA7, UCP3, CLIC1, RPS23, CZIB, H1-1, CREBBP, CDK5R2, MVK,
CDC20, LILRA1, PPM1A, BRD7P3, NOP56, PCBD1, IL3, H2BC13, GLI3, TMEM222, LDLR, CYRIB, HMGB1, LRRC75B, LOC100134713, LENEP, MOS, NACA4P, ANAPC13, CPLX2, SPATS2L, TMX4, CCT8, YOD1, GRK2,
TAS2R7, BCAP29, COA7, NLRX1, TTC21B, SLC66A1, PRPF40A, WDR55, LILRB3, LOC257152, PPP4R1, LY6G6E, UBTD1, KIR2DS1, PSMA2, SMG6, GATC, BBS7, KRT19P2, EMC3, BTBD7, CYP2A7P1, AVP, LAT2, URB2,
SDHB, ASPHD1, FGF16, CHRND, SHOX, ERC2-IT1, SRP72, KCNQ3, KIR2DL1, IL17RC, SNX29, DNAJB12, DENND3, CDK10, NUP85, NFYA, FDPS, MTMR8, TOE1, TOR1A, VPS28, TASOR, NPAP1, YME1L1, ARMC7,
MYL3, ULBP2, FASLG, EIF4G3, PNPLA2, LAPTM4A, SRSF2, IL4, EEF2KMT, GGA3, NUP54, CRYBG2, UBOX5, TRBV10-2, PCDHA9, GTSE1, CAV3, FOXE3, IFNB1, DENND1B, ZNF639, SAP18, PLEKHA5, SPART, POLR3F,
PLK4, HRC, GPR39, SLC39A9, POLDIP3, MRPL57, RBMS2, SYNPO2L, NUDT7, H4C6, KRTAP5-9, SEC22A, INE1, MPST, WIPI2, MUL1, SNX4, IFNA7, SMARCAL1, YIF1B, FKBPL, H2BC3, MAP3K10, ABCC9, GABRR2,
ETV6, DNPEP, AOAH, ABCC8, H3C1, MIF, QRICH1, SHARPIN, RBBP9, AHI1, DHX15, KDM4D, ZNF16, PRR14, SEMA6C, RDH8, PLP2, RPL17, PDAP1, AP1G1, CBLB, TSPY1, NECTIN1, NPHP1, RABL3,
FSTL4, AP5S1, CMKLR2, LYPLA2P1, SUMO1, UBE2C, ANKRD2, PPP2R5E, SYDE1, HDAC3, EIF5, RIF1, KIF15, SP3P, PADI1, KIR2DL2, XKR8, C1orf159, CDH6, TREM1, SUMO4, SQLE, LOC283683, PPT1, SUMO2,
SEC23B, HSPB1, SENP6, ERF, RIC8A, LRAT, LSS, IFT122, PRRX2, TAPT1, TRMT9B, CDK13, GIPR, PCNX4, KIFC1, ICMT, MACROH2A1, YIPF1, RPL30, VAMP5, GJA5, RBP3, IFNA21, FAM120A, GTF3C1,
ECHDC3, PIK3C2B, FGF6, MTHFR, RPL3L, TUBA1A, SCLY, PRODH2, PIGV, SPTLC1, PLA2G3, CACNB1, SIGLEC7, ANGPT4, PRDM5, SMNDC1, ITSN1, TUBB6, ZCCHC4, ID2B, MOSPD3, SZRD1, CSRP1, LZTR1, BCL2L10
